# BD-48-ZT65_10uM

Organism: Homo sapiens
Source: Harmonizome dataset NIBR DRUG-seq U2OS MoA Box Gene Expression Profiles
Set type: drug perturbation
Association: gene-drug perturbation associations by differential expression of gene following drug perturbation
Measurement: gene expression by RNA-seq

Dose=10uM, (E)-3-(3-chlorophenyl)-N-(2-((1,1-dioxidotetrahydro-2H-thiopyran-4-yl)(methyl)amino)-2-oxoethyl)acrylamide (Novartis, 51003603)

Increased expression (77):
- MRPL13 (mitochondrial ribosomal protein L13)
- RPS18 (ribosomal protein S18)
- RPS11 (ribosomal protein S11)
- GRN (granulin precursor)
- RPL18 (ribosomal protein L18)
- TAGLN (transgelin)
- RPS19 (ribosomal protein S19)
- SLC33A2 (solute carrier family 33 member 2)
- RPS28 (ribosomal protein S28)
- CPNE1 (copine 1)
- IER3 (immediate early response 3)
- RPS5 (ribosomal protein S5)
- MFGE8 (milk fat globule EGF and factor V/VIII domain containing)
- RPLP1 (ribosomal protein lateral stalk subunit P1)
- HCFC1R1 (host cell factor C1 regulator 1)
- CTSD (cathepsin D)
- C19orf33 (chromosome 19 open reading frame 33)
- CST3 (cystatin C)
- S100A2 (S100 calcium binding protein A2)
- SQSTM1 (sequestosome 1)
- ITGA3 (integrin subunit alpha 3)
- SLC25A6 (solute carrier family 25 member 6)
- CUEDC2 (CUE domain containing 2)
- NOP53 (NOP53 ribosome biogenesis factor)
- KRT17 (keratin 17)
- YIPF3 (Yip1 domain family member 3)
- HRNR (hornerin)
- COL4A2 (collagen type IV alpha 2 chain)
- RPL13A (ribosomal protein L13a)
- C6orf15 (chromosome 6 open reading frame 15)
- PRKCSH (PRKCSH beta subunit of glucosidase II)
- DNPH1 (2'-deoxynucleoside 5'-phosphate N-hydrolase 1)
- RPL28 (ribosomal protein L28)
- ATP6V1F (ATPase H+ transporting V1 subunit F)
- FES (FES proto-oncogene, tyrosine kinase)
- C11orf68 (chromosome 11 open reading frame 68)
- IMPDH2 (inosine monophosphate dehydrogenase 2)
- CLU (clusterin)
- FN1 (fibronectin 1)
- SLC25A37 (solute carrier family 25 member 37)
- RANGRF (RAN guanine nucleotide release factor)
- STMN4 (stathmin 4)
- JMJD8 (jumonji domain containing 8)
- MMP2 (matrix metallopeptidase 2)
- ZNF580 (zinc finger protein 580)
- ACTN4 (actinin alpha 4)
- TNFRSF12A (TNF receptor superfamily member 12A)
- SERF2 (small EDRK-rich factor 2)
- UPF3A (UPF3A regulator of nonsense mediated mRNA decay)
- C12orf57 (chromosome 12 open reading frame 57)
- MZT2A (mitotic spindle organizing protein 2A)
- IL18 (interleukin 18)
- RPL3 (ribosomal protein L3)
- C5orf46 (chromosome 5 open reading frame 46)
- S100A6 (S100 calcium binding protein A6)
- SCAND1 (SCAN domain containing 1)
- CNPY3 (canopy FGF signaling regulator 3)
- PXDN (peroxidasin)
- UBXN1 (UBX domain protein 1)
- FAM89B (family with sequence similarity 89 member B)
- PTPN18 (protein tyrosine phosphatase non-receptor type 18)
- MXD4 (MAX dimerization protein 4)
- RPL36 (ribosomal protein L36)
- RPL29 (ribosomal protein L29)
- CD44 (CD44 molecule (IN blood group))
- PHC2 (polyhomeotic homolog 2)
- RHOC (ras homolog family member C)
- TRMU (tRNA mitochondrial 2-thiouridylase)
- CALB2 (calbindin 2)
- ACTR1B (actin related protein 1B)
- SLC48A1 (solute carrier family 48 member 1)
- NUCB1 (nucleobindin 1)
- SEMA7A (semaphorin 7A (JohnMiltonHagen blood group))
- RPL18A (ribosomal protein L18a)
- MED15 (mediator complex subunit 15)
- ARHGAP25 (Rho GTPase activating protein 25)
- ITPA (inosine triphosphatase)

Decreased expression (346):
DHRS2, RRM2, TUBB4B, SLC25A21, TUBA1B, BIRC5, PCLAF, YWHAQ, HSP90AB1, RAN, CCT5, MAGED1, TPM1, DYNLL2, SRSF9, BUB1, STMN1, GTF2A2, PAPOLA, RBM3, PSMB1, TXNL4A, PSMA7, KRT10, SKP1,
PRNP, EIF4G2, ATP5PB, TPI1, SRP14, CDKN3, SDF2L1, BTG3, PSMB7, TUBA1C, JPT1, NPM1, PGK1, CCT6A, DBI, XRCC6, HERPUD2, SIVA1, ANXA2, DYNLL1, ATP5PF, HSPD1, DUT, DNAJA1, YBX1,
COTL1, TPX2, SLC39A14, TYMS, MAGEB2, CHCHD2, NME1, SRSF7, KDELR2, RHOA, NOP56, SRSF2, DENR, ARF3, CYCS, BZW1, NCOR1, ADD3, PTGES3, CENPW, MRPL51, SFXN1, SRSF3, RBM8A, CMSS1,
ATP5F1B, APOBEC3B, TFDP1, HMGB2, CSDE1, CBX3, PSMD2, BUB3, CNN3, MAGEA1, CSE1L, SRFBP1, HSBP1, CCT2, PSMA1, SNRPG, LDHA, PSMC3IP, TLE3, PSPC1, HNRNPD, PTMA, RNASE1, HNRNPA1, SOD1,
P4HA2, RBX1, RPS20, MELK, TXNDC17, CCT4, TMSB4X, CDCA3, TOP2A, KRT18, PMEPA1, ILF2, SUB1, CLTC, MTHFD2, SNRPC, EBNA1BP2, BIK, FKBP1A, HMGN3, CALM2, CENPN, HNRNPDL, MRFAP1, DEK,
BEX3, SSBP1, MRPL48, ATP5PO, UBB, NDUFAF7, PPP2CA, CDC20, TFRC, ARPP19, PCMT1, EIF1, HNRNPM, COX7C, ZCCHC17, ERH, GPBP1L1, ERBIN, CIAO2A, GP6, NAP1L1, LRRC37B, PAFAH1B1, BET1, ALG8,
S100A10, MORF4L1, ATP5MC3, RHEB, SNRPD3, TCP1, PRELID1, ARHGEF39, KCNJ3, HAUS8, OGFOD1, SEPTIN2, TP53RK, TGM2, TMEM167A, NDUFS5, PSMD8, FDPS, DEF8, SMNDC1, TUBB2A, PSMA2, APPL2, PSMC5, PTTG1,
MRPL20, COX5A, NQO1, NDUFAF8, NDC1, TMEM106B, PPA1, PLPP4, SERBP1, GTF3C6, RTN4, NDUFB2, PFN1, TUBD1, DNAJC9, KIF11, IMMT, TRA2B, MAGEA3, URI1, ACTR2, CENPM, MOGAT2, EIF3J, YES1,
MTCH1, TERF2IP, CASP3, MCM4, FOXN3, HNRNPA2B1, CAV1, SNRPA1, MIMS1, KPNA2, CBR1, INSIG1, GTF2H1, CDK1, BNIP2, MCM3, SFPQ, GNAS, HMGN1, SCD, AHSA1, GTF3A, ARL6IP1, GINS4, GLO1,
AURKA, CAPZA1, RRAGC, ARPC2, MTO1, MAPK1IP1L, GMEB2, TCAIM, PSMA5, MRPL40, COX6C, NANS, ZMPSTE24, ENAH, CCDC167, LAMTOR5, TOMM5, SH3D19, TXNL1, XPO1, SNRNP25, USP14, JPT2, CCNB1, ITGAE,
MRPS16, COA3, PPIA, ARLN, TMED2, TAF15, HSP90AA1, ATP5F1E, ADH5, XAGE1A, CLTA, EIF2B4, MAT2A, S100A11, UQCRH, NSA2, PSMD7, CNIH1, HSPE1, SPC25, WDR77, KDM5B, ARL4A, YWHAB, HMMR,
COPS6, COPS9, E2F7, HAT1, JTB, HACD3, DCTN6, LDHB, TOP2B, UBE2E3, LSM5, PSMB3, HSPA1A, FBXO22, TARDBP, UFD1, POLR1B, MEMO1, MDH1, IFI16, COX17, ZNHIT3, CLPTM1L, ITFG2, UBE2L5,
AKAP12, SLBP, PSMD14, LIMS1, PSMA4, DNAJC5, RHNO1, PRAME, PRDX1, ARL4D, PAICS, HAPLN1, ETFA, NDUFB9, PAFAH1B2, NUDT15, LAGE3, SEPTIN11, PPP1R15B, RCAN2, VPS29, NDC80, RANBP1, HINT1, RPL6,
CACYBP, LRR1, ERRFI1, PPP2CB, MAGOHB, HNRNPLL, CIRBP, TRIM6-TRIM34, PRDX3, KIF20A, ACOT9, HMGB1, ITGB1BP1, RAB1A, RNF114, DNAJB1, PITX2, SHCBP1, ACYP1, NGDN, RNPS1

Link: https://pubchem.ncbi.nlm.nih.gov/compound/51003603
